Organism: Homo sapiens
Source: Enrichr library L1000 Kinase and GPCR Perturbations
Set type: genes differentially expressed after knockdown, knockout, mutation or overexpression of the named gene
Resource: https://clue.io/

Up-regulated or higher (300):
TBXT, CYP2E1, SIRT5, LOC100131825, ETFDH, IBA57, ADNP2, R3HDM1, RFPL3, SPAM1, DCAF4, LAIR1, TAS2R16, F10, ERI2, TONSL, CDK19, ACSL6, MAP3K20, SESN1, EPB41L5, PSG11, RNF17, ZNF205, ELL,
HTR4, TGM4, EIF4G3, GPR63, MGC2889, CPS1-IT1, ESPN, YIPF2, GTF3C4, RAB4B, SCN8A, KIR2DL1, ONECUT1, MYL10, MAGI2, PPP1R12B, CYP4F2, RGS3, CPT2, HDAC4, SPN, JAKMIP2, EPM2A, JTB, GJB5,
AMZ2, ZFAND1, SLC66A3, HDAC6, GOLGA2, ZNF211, OR11A1, FCAR, RASAL2, ZNF544, CPQ, CCR1, KDM5A, GNB1L, ZFAND6, USP21, GPR75, RBM17, IL9R, HCRTR2, HCG4B, ZNF318, NPIPB3, PNRC1, TACR1,
CHN1, SRD5A2, TTLL4, MTERF4, LINC01963, ZNF222, CTAG2, ADAM5, NOS1, OAZ3, KDELR1, PID1, RNF5, KIF13A, MED31, BBS9, CFAP45, TRAPPC6A, NPY2R, ZNF304, CYSLTR2, NPVF, HIGD1B, SULT1B1, RNF208,
SPTB, CFAP46, UGT2B28, CCZ1B, REG3A, INHA, MARCHF2, CDH13, SMG7, SCN2A, ZNF287, CYP11A1, CA11, ORM1, ADAMTS6, PDE4DIP, NPAP1, IFNA16, UTF1, AFG2B, RPH3A, GPR137, RORC, PSKH1, HSPB3,
GRM1, CEP57, ZNF787, KIAA1654, P2RX2, ACSBG2, KIR3DL1, RFC1, SLTM, LIPA, SLC35E1, IFNA7, LSM14B, ITCH, PITPNM3, ZNF667, ASGR1, HLA-DRA, VENTX, NAXD, ZNF480, KCNQ1, IMP4, ZC3H3, CCZ1,
ZNF235, TAPT1, DCTN4, DNM3, ENTPD7, ITGAX, GALNT3, VPS11, GREB1L, ZNF302, BTBD18, TMCO6, GLP1R, MAP9, TRAPPC9, TMEM238L, BCHE, GK2, HYDIN, CYP2D6, OLIG2, CHAC1, USP8, RNF185, WRNIP1,
SYMPK, CHRND, CDC42EP4, CENPE, CXCR1, IFNA1, SH2B1, MAU2, PTTG3P, ATP6V1G2, FOXG1, JHY, PHKG2, CSNK1G1, CACNB2, SIK2, DRD2, GSTCD, ACKR5, GTPBP2, SCAMP3, BRD7P3, SSR4, NPM3, ITGAM,
KCNK13, TM6SF1, AAMDC, LMOD1, METTL2B, ZNF277, CAT, ALOX5, L3MBTL1, NHLH2, CYP4F12, CYP27A1, SND1-IT1, OR1A2, NOCT, AKT2, POLQ, MCM3AP, OR7C1, POGZ, OR12D2, ZC2HC1A, MT3, OTOF, PCDH1,
GSTM1, SKI, HRH3, CRTC3, CPA2, MTNR1B, SLC25A44, GABRA1, CNOT4, DDX42, TIMM22, CD33, RANBP3, TCEAL2, SOX2, TBX10, JAK3, DNAH3, APOE, SHMT1, MAPK8, MKNK1, PBXIP1, ETV6, EIF3H,
SCAND2P, TDRD12, SYT12, ERC1, ZNF221, KLKB1, KATNIP, CLEC4E, ZMAT4, PKLR, ARHGAP35, PRR14, OR3A1, HNF4A, ESR1, MC5R, EPB41L4A, NRXN1, MAP2K6, LPCAT3, NOTCH4, ZMYM1, ANKRD34C, PLXNA2, ATP8B3,
NFRKB, ANKRD11, GSN-AS1, CEP41, RGS6, LRRC2, TBX4, ZBTB22, AGL, ITGB1BP1, GPATCH4, EPHA5, PRKAB2, DBP, ULK1, AAMP, TET3, PRDM9, EFS, GPT, TIAM2, UNKL, TBX1, UQCR10, HR44

Down-regulated or lower (300):
A2M ABI1 ACE2 ACTR6 ADAM9 ADAMTS2 ADRB1 AFF1 AKAP17A ALDH7A1 ALKBH1 ANKLE2 ANKZF1 ANXA4 APEX1 APH1B APTX ARHGEF10 ARHGEF5 ATF6B ATXN7L1 AURKAIP1 B3GAT3 BACE2 BAZ1A
BCORL1 BFSP2 BICDL1 BOP1 C3 CACNA1B CAPN10 CASKIN2 CBX5 CCDC51 CCDC88C CCT4 CCT5 CD2BP2 CD48 CDC25A CDK8 CEBPB CEMIP2 CEP170 CHMP7 CHORDC1 CHPF CHRNA6 CLCN6
CLIC1 CLK4 CLP1 COASY COX17 CPLANE1 CRK CROCC CROCCP3 CRYBA1 CRYBG2 CSK CSTF2 CTNNBIP1 CTSC CYP26B1 CYP2F1 DLG1 DMRT1 DPH2 DPYSL2 DR1 DSG3 E4F1 ECE1
EFHD2 EIF2B2 ELAC2 EMC7 ENTPD2 EPHA2 EPHB2 EVA1B FAAP100 FADD FBXL8 FBXO24 FBXO41 FGD1 FHL2 FMO1 FOXJ3 GABARAPL2 GDF15 GFPT1 GIPC1 GNG10 GNPTAB GOLGA7 GPKOW
GPN2 GPR35 GPX1 GPX4 GRAMD4 GSS HACD1 HARS2 HAVCR1 HERC2P3 HIPK3 HSPA8 HTR1D IER3 IGBP1 IGF1R INSL6 IP6K2 IPPK JADE2 KDELR3 KDSR KLC1 KRT18 KRT23
KRT8P12 L1TD1 LAMB1 LDLR LEPROTL1 LILRP2 LMO1 LMTK2 LOC145678 LOC57399 LPIN1 LRFN4 LRRC14 LSM1 MAGEA4 MAP7D1 MAPK1IP1L MAPK8IP3 MEAF6 MEAK7 MEGF9 MEX3D MLXIP MMP27 MNMIP1
MPC2 MRPS16 MTA2 MTHFR MTIF2 MTMR12 MTMR2 MTMR8 MVP MYO7A N4BP2L2 NADK NF2 NFU1 NKX2-8 NKX3-2 NNMT NOS3 NPC2 NPTX2 NUDT2 OR7E19P OTUD7B PACS2 PAFAH1B2
PALS2 PARG PARP1 PAX9 PCBP4 PDE6B PFKL PHF1 PHKA1 POLR3F PPIA PPM1G PPP1R13L PRAF2 PRKCD PRKD2 PRKRIP1 PRMT8 PRPF3 PSMB5 PTPN21 QRICH1 RAB29 RABGGTA RBM25
RBM7 RBMS2 RCAN3 RCBTB1 RCHY1 RCOR1 RDH14 REL RERE RHOF RIOK3 RNASE1 RNF32 RNH1 RPL23AP7 RPL37 RPN1 RPS18 RRP1 RYBP SCAP SCN5A SCNN1D SDC1 SDF2
SETD2 SH2D3C SHPK SIGLEC1 SLC12A2 SLC16A8 SLC35E3 SLC35F2 SLC35F6 SLC38A1 SLC38A2 SLC9D1 SMNDC1 SNAPC4 SNU13 SNX6 SP4 SPATA31C2 SPON2 SPR SPRED2 SRP54 SRPX SRSF7 ST20
STATH STK11 STK17A STMN1 SYCP1 TAGLN TBC1D29P TCF20 TEAD4 TEX13A TEX28 TGFBI TGIF1 TICAM1 TIMP1 TMEM109 TMEM50A TMEM94 TNC TNFAIP6 TRAF4 TRAPPC12 TRAPPC3 TSG101 TSPAN3
TUBA1A TUBA3D TUBG2 TUFM TYMS UBA1 UBA3 UIMC1 UQCRC1 URB2 URM1 VPS51 WAPL WDCP WDR74 YES1 ZDHHC24 ZMYND8 ZNF142 ZNF174 ZNF202 ZNF263 ZNF484 ZPBP ZPR1

Gene list: TP53RK knockdown 96h HEPG2
